Gene list: ATR knockdown 96h HCC515
Species: Homo sapiens
Database: Enrichr library L1000 Kinase and GPCR Perturbations
Set type: genes differentially expressed after knockdown, knockout, mutation or overexpression of the named gene
Resource: https://clue.io/

Up-regulated or higher (300):
DBP, CCDC57, TBC1D22B, BRCC3, NME5, RPL3, DAP, MYO1B, LOC79999, CPSF4, FBXO9, CRYBG2, MPP2, ZNF710, KANSL3, STIP1, IQCK, LAMP1, OR2S2, GPR45, RAPSN, KLHL25, MAGI2, ACKR5, SFI1,
RBMS2, BNIP3L, NR5A1, NCAPD2, CST6, VENTX, MVK, RBM41, BAIAP2, TET3, DDX28, DMP1, LGALS13, SLC39A9, GGTLC2, BEST1, SLC6A20, SHH, SND1-IT1, PTGS2, HLA-DRB4, PHF20, GCA, KPTN, TRPV5,
CR1, OBP2A, MYCNOS, ABHD18, DCLRE1C, HMGCL, ARAP1, H3C6, ASMTL-AS1, CMKLR1, SP2, SHMT1, RPN1, COL4A4, PCSK6, DYRK1B, ZNF391, CDK16, SLC66A3, CRHR2, DNAAF11, LINC01711, MACO1, KRTAP5-9, CIB2,
RAB40A, MYOD1, ZBTB5, ZSWIM1, FAM120C, PADI1, KAZN, SPART, RPL18, SUPT7L, ST8SIA4, THNSL1, FGD2, LARP4B, GADD45A, EIF3K, KCNB2, FOXH1, FAM76A, IFITM1, USP22, ZNF174, IGFBP3, HEXA, TINAGL1,
RENBP, PPME1, PEX6, DNASE1L2, MAU2, HSPA4, TBX4, KRTAP4-7, STAB2, NTRK3, PIGC, VWA7, GPR27, DNAAF8, TUBB4A, SETD4, SPACA9, NPHP1, CLCN5, C6orf15, SCARB1, NCKIPSD, VSX1, ZSCAN32, MAX,
ZNF395, ZNRF4, KRT32, RBFA, PSG7, NPFFR1, PFKFB2, SNAPC2, FGF22, TLX2, DBH, GPR31, RXRG, WARS2, GPR15, ZNF682, GNAT1, ABLIM1, MAP3K13, DMAC2L, ALOXE3, ERBB3, CARF, KLHL28, LCMT2,
RBM12, RAB40C, P3H4, LRTM1, SLC24A1, RXRB, MRTFA, RPGRIP1, RHBDD3, OSBPL7, ADAMTS13, MOCS3, RECQL5, GABRR2, MATN4, COL4A3, B4GALNT1, IKZF4, ADAM15, PTPN21, CEP76, POM121, OR10H2, NDUFA3, TRMO,
CASP2, MGAT3, AOC4P, ZIC4, AGO4, POLR1HASP, TAPT1, DHX34, TMEM94, HYAL4, CIDEA, HS3ST1, NEU2, PSG11, GJA9, LAMC3, PLOD3, ASAH1, HLA-DOA, FPGT, KCNA10, GPR37L1, AVIL, IL37, TAPBP,
CFLAR, UBOX5, PPP2CB, FSTL4, CANT1, MPC2, EFCAB6, BICD1, OCRL, RC3H2, TULP1, APBB3, ACOX1, TEDAR, PPARG, SF3B1, ZNF440, FUT5, HUWE1, UBE2K, VPS37C, GOSR2, SCN11A, SPOUT1, AMIGO2,
PDCD6, CITED1, KPLCE, RCOR1, GPR50, PSMC4, SORBS3, ELOVL5, SIGLEC5, REPS1, TRIM46, EXOC7, GPR176, MAFB, SLC20A2, CRYBB2P1, CBX3, RMND5A, ZSCAN31, INSIG1, HMGCR, ZKSCAN5, ROCK1, KRT33A, EIF4E2,
MAP4K5, CXCL2, BRS3, MID1IP1, SLC10A3, AGRP, DDO, BTN1A1, LILRB5, GDF15, PIN1P1, DEFB126, TBCD, RSL24D1, C1orf21, CHRNB2, ALDOC, RSU1, ABCA2, ZMYND8, JAK3, GRIK2, PRICKLE3, LAMA2, H2AC15,
CCKAR, PRDM8, TBC1D2B, KRT33B, CCDC40, HOXB9, USP6NL, NOS1, RNF40, RPL10, EPCIP, GJC2, CCDC71, TASOR2, MEGF9, CAPN10, FHL5, INTS9, CAV3, ERICH1, CACNG1, KLHL35, LRRC37A3, CADM4, NXF2

Down-regulated or lower (300):
AAK1, ABCB8, ABCB9, ACR, ACRV1, ACSBG2, ADRB3, AKAP4, ANGEL2, ANKLE2, AOPEP, AP4S1, ARHGAP28, ARHGAP6, ARHGEF28, ARL1, ARL4D, ARMC6, BCAP29, BCL2, BMP8A, BMP8B, BRWD1, BST1, BTBD7,
CACNA1G, CACYBP, CAMK4, CAMKMT, CAMTA1, CARD9, CBX8, CCDC7, CCDC85B, CCND1, CCS, CCT5, CD226, CD44, CDC25A, CDH11, CDH8, CDK13, CENPO, CEP63, CHAF1A, CHRNB1, CKLF, CNGB1, CRADD,
CRISP2, CRYGC, CSF3, CSN3, CSRP1, CYLC1, CYLC2, CYP2R1, DAD1, DAO, DDX43, DDX47, DGKE, DNAJA3, DNM1, DOC2A, DYNC1LI2, EFNB1, EGOT, ELAC1, ELAC2, ERC2-IT1, F2RL3, FAM182B, FANCA,
FBXO40, FBXO41, FCHSD2, FGFR1, FOXL1, FUT8, GABARAPL3, GAPDH, GCM1, GH2, GLG1, GMEB2, GNAT3, GPD2, GPR22, GPR25, GPR63, GPRIN2, GRM7, GTSE1, H2AC16, H2BC11, H2BC15, H4C6, HCRTR1,
HEATR3, HECW1, HLX, HMGB1, HTR1B, HTR7P1, ICMT, IER3IP1, IGHV5-78, IL12RB1, IL22, IL7, IMMT, INTS7, IQSEC3, IRAK4, IRGC, JAK2, JPH2, KCNH1, KCNV2, KDM4D, KLF8, KMT2A, KRT76,
LINC00474, LINC01558, LMF2, LOC100294145, LOC100507164, LOC57399, LRAT, LRCH3, LRIT1, LRRC41, LRRC75B, MAP3K20, MAPK11, MAPK4, MC1R, MCAM, MCPH1, MLNR, MON2, MRNIP, MROH9, MRPS18C, MTRR, MUTYH, MYEF2,
MYH15, MYLK3, MYO7B, NACA2, NAGLU, NCBP1, NCLN, NOP14-AS1, NOTCH2NLA, NPY2R, NRP1, NSD3, NUDT7, ODF1, OPN1SW, OR1D2, ORC1, OSBPL10, OTUD4, PARP1, PARP2, PCLAF, PDCD11, PDHA2, PDIA6,
PEAK1, PGK2, PIDD1, PIK3R4, PIWIL1, PLA2G3, PLK4, POLR3F, POU1F1, POU2F3, POU3F1, POU6F1, PRDM5, PREX2, PRPS1L1, PSMC1, PSMD13, PVT1, QRICH1, RAB28, RABL3, RARA, RARB, RASA3, RBMXL2,
RHD, RHEB, RIT2, RNF2, RNPEPL1, RORB, RPL23A, RPL23AP53, RPL32, RPL35, RPL9, RPLP2, RPS15A, RPS18, RPS24, RPS27, RRP15, SAGE1, SAP130, SBF1, SCNN1D, SCUBE3, SEMA4C, SENP3, SFMBT1,
SFSWAP, SGTA, SH2D4A, SH3TC2, SHOX, SIVA1, SIX5, SLC13A1, SLC23A2, SLC35A1, SLC38A1, SLC7A6, SMAD6, SNAI1, SNED1, SNTB2, SOCS3, SORCS3, SOX21, SPAG7, SPATA1, SRSF10, SSX5, STAMBPL1, STEAP3,
TAS2R7, TBR1, TCP10L3, TDRD3, TEF, TERF2IP, TESPA1, TEX15, TEX41, TFAP4, THAP3, THAP4, TIGAR, TIMELESS, TLL2, TMCO1, TMEM121, TMF1, TNIP3, TRAPPC3, TRAV8-3, TRIP11, TTC21B, TUBAL3, TUBG2,
UBE3C, USP39, VCAN, VHL, VN1R1, WDR62, WNT8B, XRCC6, ZBP1, ZC3H13, ZC3H15, ZFP36L1, ZFP37, ZMYM5, ZNF221, ZNF236, ZNF276, ZNF280D, ZNF286A, ZNF287, ZNF335, ZNF41, ZNF484, ZSWIM8, ZWINT
